Organism: Mus musculus
Source: Enrichr library Drug Perturbations from GEO 2014
Set type: genes differentially expressed after treatment with a drug or compound
Resource: http://www.ncbi.nlm.nih.gov/geo/

Up-regulated or higher (408):
1110002E22Rik, 1700001A13Rik, 1700015H07Rik, 1700016J18Rik, 1700016K05Rik, 1700018P08Rik, 1700020B03Rik, 1700029F12Rik, 1700039E22Rik, 1700086P04Rik, 1700091J24Rik, 1700102H20Rik, 1700113P08Rik, 1700120E02Rik, 2010015B12Rik, 2010106C02Rik, 2010300F17Rik, 2310030G06Rik, 2310044K18Rik, 2700029L08Rik, 2810029C07Rik, 2900076A07Rik, 2900079G21Rik, 4833417C18Rik, 4833419A21Rik,
4921504P13Rik, 4930401B06Rik, 4930413G21Rik, 4930428N03Rik, 4930447J18Rik, 4930455D15Rik, 4930470F04Rik, 4930510E17Rik, 4930524J08Rik, 4930544F09Rik, 4930552N02Rik, 4930563E18Rik, 4930588G05Rik, 4930595O18Rik, 4933411E08Rik, 4933428L01Rik, 5730410E15RIK, 5730420D15Rik, 5830462O15Rik, 5830477G23Rik, 8030451A03Rik, 9030622O22Rik, 9330118I20Rik, 9330133O14Rik, 9330161A08RIK,
9330185C12Rik, 9430065F17Rik, 9430078K24Rik, 9430087N24Rik, 9530080O11Rik, 9630050E16Rik, A130004G07RIK, A130034M23RIK, A230092J17Rik, A730018C14Rik, A730036I17Rik, A730059M13Rik, A730075L09Rik, A930004J17Rik, A930025H08Rik, A930027M08Rik, A930038B10Rik, Aadat, Actl6b, Acvr1b, Agtr1b, Ahr, AI182371, AI450540, Akt2,
Apoc3, Arhgap27, Atp6v1g3, Atxn7, B430203I24Rik, B430319H21Rik, B930059L03Rik, Baiap3, BB146404, BC031441, BC034090, BC038822, BC051070, Bche, Bmerb1, Brinp2, C030006F08Rik, C230012O17Rik, C230024C17Rik, C230047L17Rik, C230071H18RIK, C3ar1, C530043A13Rik, C530050E15Rik, C730034F03Rik,
Cacna2d2, Calm2, Cpb1, Catsper1, Catsperd, Ccdc106, Ccdc51, Ccdc83, Ccdc85a, Ccl17, Ccl2, Ccl7, Cd177, Cd209g, Cd22, Cd70, Cdc42ep3, Cdcp2, Cdh10, Cdkn1c, Cenpo, Cfap52, Cfap54, Cfb, Cfc1,
Cfp, Chac1, Chrna3, Chrna4, Chtop, Cimap1b, Cmpk2, Col11a1, Col4a6, Cplane2, Creb3l4, Crisp4, Cspp1, Cxcl17, Cyld, Cyp24a1, Cyp2c37, Cyp3a25, D230044P21Rik, D330050G23Rik, D430050E20Rik, D7Ertd443e, D930046H04Rik, Dab1, Dcun1d2,
Ddx6, Defa25, Dennd2d, Depdc5, Crp, Dnaaf19, Dnah2os, Dnase2b, Dock2, Dok7, Dpep2, Dpf3, Dusp4, DUXBL, E030036C24Rik, E430002N23Rik, Edaradd, Enho, Erbb4, Eva1a, Faah, Fam186a, Fgr, Fitm1, Flrt3,
Foxa3, Fpr-rs6, Gabrg3, Galntl5, Galr1, Gcm1, Ggn, Ggnbp1, Gje1, Gm6999, Gpr162, Grip1, Grm3, Grm6, Grm7, Gsdme, H2-M10.5, Hamp2, Hcrtr2, Hdac3, Hmgcll1, Igk-V28, Igkv16-104, Igkv4-91, Il12b,
Il18bp, Il1rapl1, Irf1, Itga10, Itpr1, Jakmip3, Jup, Katnb1, Kcnip2, Kcnk2, Kdm5d, Kif24, Kif5c, Klhdc9, Klhl8, Klk1b21, Klk1b7-ps, Klra10, Klra15, Klra23, Klrc3, Krit1, Krt36, Krtap6-7, Lama5,
Laptm5, Lhb, Lilra5, Lmod2, LOC100049077, LOC544905, LOC630222, LOC638977, LOC641089, Lrif1, Lrrc25, Lrrtm4, Ly6h, Lyrm4, Lyz1, Lzts2, Maob, Marco, Mcm6, Megf6, Mfn1, Mlh3, Mrgprf, Mug3-ps, Mycbpap,
Nap1l2, Nckap5los, Nctc1, Neil1, Nes, Neurod6, Nfasc, Nr1h4, Nr1h5, Nudcd3, Nudt16l2, Nudt6, Ocm, Odam, ODZ1, Opn5, Or10d5j, Or13a22, Or14j10, Or1j11, Or2w1, Or3a1b, Or4c29, Or51ah3, Or51f1d,
Or5aq1b, Or5aq7, Or5b12, Or5d41, Or6c209, Or8b50, Padi4, Pak5, Pcdha6, Pcdhga3, Pclo, Pdc, Ggt1, Pknox2, Pla2g12a, Platr5, Plch2, Pnma2, Poln, Pop4, Ppp1r12b, Ppp3r2, Ppp4r1, Prg2, Prkag3,
Prkcg, Prrg1, Prss33, Ptger3, Puf60, Pvalb, Pxylp1, Rab15, Rab17, Rasgrp1, Relt, Ren2, Rflna, Rfpl4, Rfx3, Rgs4, Rhpn2, Robo2, Rpl3l, Rptn, Rsf1, Rtn1, Samt3, Saxo6, Scn11a,
Scn7a, Sec23a, Serpina4-ps1, Sfpq, Six3, Slain1os, Slamf1, Slamf8, Slc15a1, Slc16a11, Slc16a13, Slc18a3, Slc25a42, Slc2a2, Slc2a5, Slc30a8, Sorbs2os, Spanxn4, Spata18, Speer6-ps1, Spef2, Spint2, Spmip8, Sprr1b, Srrm4,
St14, Steep1, Surf6, Syce3, Synb, Synpo2l, Syt4, Taf5, Tagap, Tas2r115, Tex29, Tfap2b, Them4, Tk1, Tlr13, Tlr7, Tmc7, Tmed6, Tmem121, Tmem229a, Tmem238l, Tmsb15a, Tnfrsf26, Tnpo3, Tph2,
Trank1, Trgv1, Trpc6, Trpv4, Ttll13, Tulp2, Tusc3, Txlnb, Ubash3a, Uchl4, Uimc1, Upk3b, Usf1, Usp17la, Vamp5, Vim, Vmn1r174, Vmn2r26, Vmn2r7, Wdr13, Wdr38, Xlr4c, Zbtb37, Zdbf2, Zdhhc20,
Zfp219, Zfp354a, Zfp473, Zfp518a, Zfp61, Zfp618, Zfp775, Zswim4

Down-regulated or lower (215):
1700007J10Rik 1700071A11Rik 1700120G07Rik 2210404E10Rik 2310002D06Rik 2310034O05Rik 2310069B03Rik 2410080I02Rik 2900084I15Rik 4930401B11Rik 4930412C18Rik 4930448O17Rik 4930458B22Rik 4930471M09Rik 4930518J21Rik 4930525G20Rik 4930528A17Rik 4930539H15Rik 4930551E15Rik 4930558J22Rik 4930559C10Rik 4930573C08Rik 4931403G20Rik 4932442G11Rik 5330403D14Rik
5330427O13Rik 5430402P08Rik 5430420F09Rik 5430430B14Rik 5830407E08Rik 5930409G06Rik 6330418B08Rik 9130022E09 9530018F02Rik A130094D17Rik A230059L01Rik A530079E22Rik A630023P12Rik A830054O04Rik A930037G07Rik Actl6b Adam25 Adss1 AI661453 Amz1 Ano4 Arid5a Atoh1 B230220N19Rik B430209F14Rik
Barhl2 BC019684 BC027072 BC043934 BC051665 Brme1 Bspry C130089K02Rik C130093G08Rik C230036F13Rik C920021L13Rik Ca15 Cacna1b Capn8 Ccdc169 Cd52 Cdc26 Cdk7 Ceacam13 Cfap100 Cited4 Clcnka Cpsf4l Csf2rb Cst13
Ctnna2 Ctsg Cyp1a1 D230019A03Rik D730005E14Rik Dbhos Defa31 Defb50 Dennd5b Depdc1a Dhodh Dio2 Dmbx1 Dpep3 Dusp1 Dusp26 Efhb Elmo1 ENSMUSG00000071543 Epgn Ephx3 Eqtn Esd Etnk2 F2rl2
Fads2b Fkbp5 Fmo2 Folr1 Foxd3 Foxn1 Fpr3 Gm44505 Gm4872 Gm5083 Gpr3 Greb1 Grid2 Hs6st3 Iba57 Igkv4-55 Il20ra Inhbb Inpp5f Irf4 Irf6 Irx3os Itsn1 Kcna2 Kcnk10
Klra3 Krtap2-4 Krtap3-2 Lcn2 LOC100043120 LOC640053 LOC665506 LOC675759 Lpl Lrrc14 Lrrc74b Lyzl4os Mc3r Mchr1 Mog Muc15 Mug2 Nat8 Neurod2 Nfxl1 Nkx2-2 Nnat Nod2 Nron Nrsn1
Nrxn1 Or10a3m Or12e9 Or1ak2 Or1j13 Or1l8 Or4x13 Or51g1 Or51h5 Or5d37 Or6c76 OTTMUSG00000005065 Pim2 Plb1 Pnma8a Polr3a Pou3f1 Ppp2r1b Prl8a2 Prrt1 Pygm Radil Rbm47 Rbm5 Rims1
Rpl39l Sdc2 Serpina6 Aig1 Slc1a2 Slc38a5 Spmap2 Spo11 Sult1a1 Sva Swt1 Sycp2 Synpr Taf7 Tas2r139 Tbc1d22bos Tbx22 Tctn1 Tgif2 Tm2d3 Tmbim7 Tmem176b Tnfsf13b Tnfsf8 Trat1
Trgv6 Tsc22d3 Ttll6 Ucp1 Utrn Vmn1r226 Vmn1r234 Vmn1r37 Vmn1r81 Vmn2r-ps54 Vmn2r129 Zfp455 Zfp467 Zfp641 Zfp964

Gene list: dexamethasone mus musculus gpl5137 gse10900 chdir
Study: GSE10900
